Gene list: BRD-K34608650_-666_HT29_6.0_h_10.0_um
Species: Homo sapiens
Database: Harmonizome dataset LINCS L1000 CMAP Signatures of Differentially Expressed Genes for Small Molecules
Set type: small molecule perturbation
Association: gene-small molecule associations by differential expression of gene following small molecule perturbation
Measurement: gene expression by L1000 assay

Increased expression (13):
- ALDH1A1 (aldehyde dehydrogenase 1 family member A1)
- SLC4A4 (solute carrier family 4 member 4)
- CCNG1 (cyclin G1)
- ISG20 (interferon stimulated exonuclease gene 20)
- IL6ST (interleukin 6 cytokine family signal transducer)
- LAMB1 (laminin subunit beta 1)
- MT1G (metallothionein 1G)
- CEBPA (CCAAT enhancer binding protein alpha)
- 1060P11.3
- HMOX1 (heme oxygenase 1)
- MT1H (metallothionein 1H)
- RARRES1 (retinoic acid receptor responder 1)
- LGALS2 (galectin 2)

Decreased expression (11):
- HOPX (HOP homeobox)
- TRIM29 (tripartite motif containing 29)
- XIST (X inactive specific transcript)
- RNASE1 (ribonuclease A family member 1, pancreatic)
- TMSB15A (thymosin beta 15A)
- SFTPB (surfactant protein B)
- PLEKHM1 (pleckstrin homology and RUN domain containing M1)
- MACF1 (microtubule actin crosslinking factor 1)
- CPE (carboxypeptidase E)
- HLA-DPA1 (major histocompatibility complex, class II, DP alpha 1)
- TPBG (trophoblast glycoprotein)
